Set: 3hr puromycin aminonucleoside
Species: Rattus norvegicus
Database: Enrichr library TG GATES 2020
Set type: genes differentially expressed in rat or human cells and tissues after a compound
Resource: https://toxico.nibiohn.go.jp/english/

Genes (1345):
6430548M08Rikl, Aatf, Abcb9, Abcc2, Abcc6, Abhd15, Abhd6, Ablim1, Ablim3, Acbd4, Ackr4, Acly, Acsm2, Adamts1, Adamts9, Adar, Add3, Adgra3, Adgrl2, Adipor2, Adprm, Adra2b, Aebp2, Aen, Aff1,
Afg2b, Agl, Agpat2, Agtr1a, Ahctf1, Aida, Aimp1, Aimp2, Akap1, Akap9, Akirin1, Alas1, Aldh1a3, Alkbh5, Als2cl, Amigo2, Amot, Anapc16, Anapc2, Ankmy2, Ankrd10, Ankrd11, Ankrd27, Ankrd44, Anks4b,
Ano9, Aopep, Aox1, Ap1ar, Apaf1, Apbb2, Apex1, Apobec1, Apol7a, Apol9a, Appl2, Arf6, Arfip2, Arhgap18, Arhgap24, Arhgap42, Arhgap6, Arhgef10, Arhgef19, Arhgef26, Arhgef37, Arid1a, Arid4b, Arid5a, Arl13b,
Arl15, Arl4a, Arl5c, Armcx1, Arrdc3, Arrdc4, Aspa, Asxl1, Atf3, Atosa, Atrn, Atxn2, Atxn7l1, Avpr1a, Axin2, AY036118, Azin1, Azin2, B3galnt1, B3gnt2, B4galt1, Baiap2, Batf, Baz1a, Baz1b,
Bcar1, Bcar3, Bcl10, BCL2A1A, Bcl3, Bcor, Bet1l, Bfar, Bhlha15, Bhlhe40, Birc2, Bltp1, Bmf, Bmp5, Brf2, Brix1, Btg2, Bud13, Bysl, C11h21orf91, C19h1orf198, C1h19orf12, C1h6orf120, C1qtnf1, C2cd2l,
C5h1orf210, C5l1, Capn5, Caprin2, Cars1, Casp1, Casp4, Castor2, Cavin2, Cbll1, Cbx6, Cc2d2a, Ccdc137, Ccdc68, Ccdc85c, Ccdc86, Ccl20, Ccl26, Ccl3, Ccl4, Ccl7, Ccl9, Ccn2, Ccnc, Ccnd1,
Ccng1, Ccnh, Ccr1, Ccrl2, CD244A, Cd40lg, Cd44, Cd48, Cd83, Cdc27, Cdc42ep2, Cdc42ep4, Cdc42ep5, Cdip1, Cdk12, Cdk14, Cdk17, Cdkl2, Cdkl5, Cds2, Cebpb, Cebpd, Cebpz, Cep170, Cep70,
Cers6, Cflar, Cgn, Ch25h, Chd1, Chd7, Chd9, Chek1, Chi3l1, Chic1, Chka, Chn2, Cidec, Ciita, Cilk1, Cipc, Cish, Cks2, Clcn6, Cldn10, Clec4a2, Clec7a, Clic4, Clip2, Cmpk2,
Cnksr3, Cnn2, Cnn3, Cnot9, Cnpl, Cobl, Cobll1, Coq10a, Coro1a, Coxfa4l3, Crbn, Creb3, Crebrf, Cry1, Cry2, Crybg2, Csad, Csf1, Csnk1g3, Cspp1, Cst7, Ctdsp2, Ctla2a, Ctps1, Ctsl,
Cttnbp2nl, Cux1, Cxcl1, Cxcl10, Cxcl11, Cxcl12, Cxcl16, Cxcl2, Cxcl9, Cxxc5, Cyb561, Cybb, Cyfip2, Cyld, Cyp26b1, Cyp2u1, Cyp7a1, Cyp8b1, Cyth3, Daam1, Dact2, Dapk1, Daxx, Dbr1, Dclre1a,
Dcp2, Dcun1d5, Ddah1, Ddb2, Ddhd1, Ddx18, Ddx21, Ddx31, Ddx52, Ddx6, DENN2B, Dennd2d, Dennd5a, Depdc7, Dgkq, Dhrs3, Dhx32, Dimt1, Dipk2a, Dixdc1, Dlg3, Dnaaf9, Dnajb1, Dnajb4, Dnajb9,
Dnmbp, Dock6, Donson, Dpf2, Dram1, Dtx3l, Dusp7, Dynlt3, E2f5, Ebi3, Ecscr, Edc3, Edrf1, Eed, Eef1e1, Eef2k, Eepd1, Efhd1, Efna1, Efna5, Ehbp1, Lbp, Eif1a, Eif1ad, Eif2ak2,
Eif2ak4, Eif2b1, Eif2b3, Eif2s1, EIF3J1, Eif6, Elapor1, Elf1, Elf3, Emc6, Eml4, Enc1, Enpp4, Eola1, Epha2, Erg28, Errfi1, Esm1, Esrrg, Etl4, Ets2, Eva1b, Evi5, Exo5, Exoc3l2,
Exoc5, Exosc1, F2r, Fabp7, Fahd1, Fam117b, Fam13a, Fam20c, Fam220a, Fam53c, Fam89a, Fam98a, Fastkd3, Fastkd5, Fat4, Fbxl15, Fbxo21, Fbxo27, Fbxo30, Fbxo46, Fbxo9, Fchsd2, Fcnb, Fdft1, Fez2,
Fgd5, Fgfr3, Fgr, Filip1l, Fkbp5, Fmo4, Fosl2, Foxa2, Foxh1, Foxn3, Foxo1, Foxo3, Foxp1, Ftsj3, Fzd4, Fzr1, G0s2, G3bp2, Gabarapl1, Gabpb1, Gadd45a, Gadd45b, Galnt11, Gar1, Gart,
Gas5, Gas6, Gask1b, Gata4, Gatm, Gbgt1, Gbp2, Gbp7, Gch1, Gcnt2, Gde1, Ghitm, Gimap4, Gjb2, Glce, Glipr1, Gls, Glyctk, GM20498, GM28035, Gmnn, Gmps, Gna14, Gnai3, Gnb5,
Gne, Gnl2, Gnl3, Golt1b, Gopc, Got1, Gpam, Gpatch4, Gpkow, Gpr155, Gpr68, Gpsm2, Gramd2b, Gramd4, Grb7, Greb1l, Grhl1, Gtf2h1, Gtf3c1, Gtf3c4, Gtpbp1, Gtpbp4, Gucd1, Gucy1a1, Gucy1b1,
H1f0, Hamp, Hars1, Hck, Hdac6, Hdhd2, Hdhd3, Heatr1, Heatr6, Hectd1, Herc3, Herc6, Hes6, Hexim1, Hey1, Hhex, Higd1a, Hivep1, Hivep2, Hjv, Hlx, Hmgcs1, Hmox1, Hnf1b, Hnf4a,
Homer1, Hook3, Hopx, Hps6, Hrk, Hsd17b7, Hspa13, Hspa14, Hspb8, Hsph1, Hyal3, Hycc2, Hykk, Iars1, Icam1, Id2, Id4, Ier5, Ifgga2l1, IFI211, Ifi44, Ifi44l, Ifit2, Ifit3, Ifnar1,
Ifnar2, Ifngr2, Igf2bp3, Igfbp3, Igip, Igsf6, Igtp, Ikbkb, Il10rb, Il18bp, Il1a, Il1b, Il1r1, Il1r2, Il1rn, Il2rg, Il6, Il6r, Il7, Imp3, Inhba, Inhbb, Inhbe, Ino80, Inpp1,
Inpp5b, Inpp5f, Insig1, Insig2, Ip6k2, Ipp, Iqsec1, Irak2, Irak3, Irf1, Irf2bp2, Irf2bpl, Irf7, IRGM1, Irgm2, Irs1, Irs3, Isg15, Isg20, Islr, Itga6, Itgal, Itsn2, Jade1, Jagn1,
Jak2, Jarid2, Jcad, Jmjd1c, Jmjd6, Josd1, Jpt2, Jun, Junb, Jund, Kank1, Kank2, Kansl1, Elk3, Kcnj8, Kcnk5, Kcns3, Kctd14, Kdm2b, Kdm5b, Kdm6a, Kdm7a, Kdr, Kiaa1671, Kif16b,
Klf12, Klf13, Klf2, Klf3, Klf4, Klf6, Klhl25, Klhl42, Kmt2c, Krr1, Krt18, Kti12, L2hgdh, L3hypdh, L3mbtl3, Lamc2, Lamtor3, Lasp1, Lcmt2, Lcn2, Lcp1, Ldaf1, Ldb1, Ldhd, Ldlr,
Lhx2, Lima1, Llgl2, Llph, Lmo7, LOC100361067, LOC100366216, LOC100909739, LOC100909803, LOC100910558, LOC100911033, LOC100912041, LOC100912151, LOC100913005, LOC102546572, LOC102547113, LOC102547700, LOC102550246, LOC102550606, LOC102552343, LOC102554026, LOC102554796, LOC102555400, LOC501038, Lpgat1,
Lpin1, Lrat, Lrch1, Lrig1, Lrig3, Lrp1, Lrp11, Lrp6, Lrrc20, Lrrc8d, Lrrfip1, Lrrn3, Lsp1, Ltbp1, Luc7l1, Lurap1l, Ly6e, Ly75, Lyar, Lypd8l1, Lysmd2, Lysmd3, Lyst, Lyz2, Lzts3,
Mab21l3, Macir, Mad1l1, Maf1, Maff, Mafk, Magee1, Magi3, Mak16, Map2k6, Map3k4, Map3k8, Mapre3, Marcks, Mat2a, Mavs, MCHM2, Mcl1, Mcm6, Mdfic, Mecom, Med13, Med17, Med21, Med4,
Med7, Mef2a, Meis1, Mettl16, Mgat2, Mgll, Mical3, Mid1ip1, Mims2, Mindy1, Mitd1, Mllt6, Mlxipl, Mmd, Mmp8, Mob3a, Mpdz, Mphosph10, Mpzl2, Mrm3, Mrpl47, Mrpl50, Mrps2, Msh3, Msmo1,
E2f2, Mt2, Mtfmt, Mtfp1, Mtmr10, Mtmr7, Mtss1, Mvp, Mx1, Mx2, Mxd1, Myadm, Mybbp1a, Myc, Mycbp2, Myd88, Myh7b, Myl4, N4bp1, Naa25, Nab1, Nabp1, Nacc2, Nags, Nampt,
Napsa, Nars1, Ncdn, Ncoa1, Ncoa5, Ncor1, Ncor2, Ndufaf4, Nectin1, Nedd4l, Nek6, Net1, Neurl3, Nfat5, Nfe2l2, Nfia, Nfib, Nfkb1, Nfkb2, Nfkbia, Nfkbib, Nfkbiz, Nfya, Nfyb, Ngdn,
Nherf1, Nherf2, Nhlrc2, Nif3l1, Nifk, Nim1k, Nip7, Nipa2, Nlrc5, Nmi, Nmnat3, Nmrk1, Noa1, Nob1, Noc4l, Noct, Nod1, Nol8, Nolc1, Nop14, Nop16, Nop2, Nop56, Nop58, Nopchap1,
Npl, Nr0b2, Nr1d2, Nr1h4, Nr1i2, Nr1i3, Nr2f2, Nr3c1, Nras, Nrip1, Nrp1, Nrp2, Nsmce3, Nt5e, Nudcd1, Nufip1, Numb, Nup153, Nup54, Nup98, Nxt1, Oaf, Oas1a, Oasl2, Odc1,
Ogfr, Olr1, Olr59, Onecut1, Onecut2, Oprk1, Orc2, Orm1, Osbpl11, Osbpl1a, Ostm1, Otub2, Otud4, P2ry1, Pa2g4, Pabpc1l2a, Pagr1, Pak1ip1, Palm2akap2, Palmd, Pals1, Pank1, Pank3, Paqr7, Paqr9,
Parp12, Parp14, Parp9, Pbdc1, Pbsn, Pcdh18, Pck1, Pcsk9, Pdcd4, Pde12, Pde3b, Pde4b, Pdgfrb, Pdk4, Pdlim5, Pdp1, Pdp2, Pdzrn3, Peli2, Pelo, Per2, Pes1, Pex11a, Pgam5, Pgpep1,
Phc2, Phf21a, Phf23, Phldb2, Phlpp1, Phospho2, Pi4k2a, Piezo1, Pik3ap1, Pik3cb, Pikfyve, Pitpnc1, Pitpnm2, Pkia, Pklr, Pla1a, Pla2g4a, Plau, Plaur, Plcb1, Plcl1, Plcl2, Plcxd2, Plek, Plekha5,
Plekhb1, Plekhf2, Plekhg3, Plin2, Plpp3, Plrg1, Plscr1, Plscr2, Plxna2, Pmepa1, Pmp22, Pnkd, Pnn, Pno1, Pnrc1, Pola2, Polb, Polr1b, Polr1c, Polr1e, Polr1f, Polr3d, Popdc2, Ppan, Ppara,
Pparg, Ppargc1b, Ppfibp2, Ppil1, Ppil4, Ppm1h, Ppm1k, Ppp1r14a, Ppp1r21, Ppp1r3b, Ppp2r5a, Ppp2r5e, Ppp3r1, Ppp4r2, Pprc1, Praf2, Prelp, Prkaa1, Prkab1, Prkag2, Prkd3, Prmt2ip, Prmt3, Prmt5, Prnp,
Prox1, Prr5, Prrc2c, Prtg, Prune2, Psd3, Psd4, Psma5, Psmb10, Psmb9, Psmd10, Psmd14, PSME2B, Pth1r, Ptpn1, Ptpn2, Ptpn21, Ptprb, Ptprd, Ptrh2, Pus3, Pvr, Pxdn, R3hdm2, Rab11fip1,
Rab11fip4, Rab12, Rab17, Rab21, Rab32, Rab33b, Rab3ip, Rab40b, Rabep1, Rad17, Rae1, Rai14, Ralgds, Ranbp10, Rap1b, Rars1, Rasal2, Rasd1, Rasgef1b, Rassf1, Rassf4, Rassf8, Rb1, Rbm34, Rbm39,
Rbm43, Rbm47, Rbms3, Rbpms, Rcan1, Rcan2, Rcbtb1, Rcbtb2, Rcl1, Rdx, Rela, Relb, Rere, Resf1, Retreg1, Rfx5, Rfx7, Rgs16, Rhbdd1, Rhbdf1, Rhbdf2, Rhob, Rhobtb1, Rhpn2, Rimoc1,
Rin2, Riok1, Riok2, Riox1, Ripk1, Ripk2, Rnd1, Rnd3, Rnf125, Rnf138, Rnf144a, Rnmt, Rora, Rpa1, Rpap2, Rpf2, Rpp38, Rprm, Rps6ka3, Rps6ka5, Rreb1, Rrp12, Rrp15, Rrp8, Rrp9,
Rrs1, Rsad2, RT1-M3-1, Rtp3, Rtp4, Rusc2, Rwdd3, S100a10, S100a4, S100a6, S100a8, S100a9, S1pr2, Saal1, Sash1, Sbno2, Sc5d, Sdad1, Sdc4, Sdr42e1, Sds, Sec14l2, Sec16b, Sec22b, Sec23b,
Sema4a, Sema4g, Sema6a, Sema6d, Senp7, Serpina3n, Serpinb9, Sertad1, Sesn1, Sesn2, Sestd1, Sfpq, Sfxn5, Sgk3, Sgms1, Sgpl1, Sh3bp4, Sh3bp5, Sh3bp5l, Shank2, Shld2, Shq1, Sigmar1, Sik1, Sik3,
Skil, Slc10a2, Slc11a2, Slc13a4, Slc15a3, Slc16a6, Slc19a2, Slc1a3, Slc1a4, Slc22a23, Slc25a10, Slc25a12, Slc25a17, Slc25a25, Slc25a51l1, Slc26a1, Slc29a1, Slc2a6, Slc2a9, Slc34a2, Slc35a4, Slc35e1, Slc37a1, Slc38a2, Slc39a10,
Slc39a6, Slc40a1, Slc41a1, Slc45a3, Slc46a3, Slc7a1, Slc9a6, Slc9a9, Slco2a1, Slfn2, Slfn5, Slmap, Smarca2, Smarca5, Smg8, Smn1, Smoc1, Smpd3, Smpdl3b, Smtn, Snx10, Snx11, Snx21, Snx24, Snx4,
Snx5, Snx7, Sod2, Sorbs2, Sowahc, Sox4, Sox6, Sp140, Sphk2, Spic, Spon2, Srfbp1, Srgn, Srpk2, Srsf2, Srsf6, Srxn1, Ssh2, Ssna1, Ssx2ip, Stambpl1, Stap2, Stard13, Stat3, Stbd1,
Steap2, Steap3, Steap4, Stfa2l2, Stip1, Stk17b, Ston2, Stx11, Stx18, Stx2, Stx6, Stxbp6, Suds3, Sult2a2, Sumo2, Sun2, Svil, Syne1, Synpo, Sys1, Tada1, Taf4b, Taok3, Tap1, Tars1,
Tasor2, Tbc1d15, Tbc1d2, Tbc1d31, Tbc1d8, Tbc1d9, Tbk1, Tbl1xr1, Tbx3, Tceal1, Tcf12, Tcf21, Tcf7l1, Tcf7l2, Tdg, Tefm, Tent5c, Tfe3, Tfpi2, Tfrc, Tgfbr1, Tgm1, Tgm2, Thbd, Thg1l,
Thrb, TIC1, Tifa, Timm10b, Timm8a1, Timm9, Timp1, Tjap1, Tjp1, Tlcd4, Tle1, Tlr1, Tlr2, Tlr7, Tlr8, Tma16, Tmcc3, Tmem140, Tmem164, TMEM167, Tmem185a, Tmem185b, Tmem204, Tmem252, Tmem263,
Tmprss2, Tmt1b, Tnfaip2, Tnfaip3, Tnfrsf12a, Tnfrsf14, Tnfrsf1b, Tnfrsf21, Tnip1, Tnip2, Tnrc6b, Tns2, Tom1l1, Tom1l2, Topbp1, Tp53bp2, Tp53rkb, Tpbg, Tpcn2, Tpm4, Tppp, Tprn, Traf3, Traf3ip2, Trafd1,
Trak1, Trex1, Trib3, Trim14, Trim2, Trim27, Trim3, TRIM30E-PS1, Trim36, Trim47, Trmt10c, Trmt6, Trmt61a, Tsc22d1, Tshz1, Tsku, Tslig2, Tspan12, Tspyl4, Tsr1, Ttc3, Ttc7b, Ttc9c, Tuba4a, Tubb6,
Tut1, Tut4, Ubash3b, Ube2d1, Ube2g2, Ube2h, Ubiad1, Ubtd2, Ufl1, Ugcg, Upp1, Urb1, Usp18, Usp27x, Usp36, Usp37, Usp38, Usp42, Usp43, Usp46, Uspl1, Utp15, Utp25, Utp3, Utp4,
Utp6, Uvrag, Vasp, Vcan, Vegfa, Veph1, Vezf1, Vgll4, Vhl, Vipr1, Vldlr, Vps33a, Vps37a, Vstm4, Wars1, Wdr12, Wdr3, Wdr43, Wdr74, Wdr75, Wfdc21, Whamm, Wipf1, Xbp1, Xiap,
Xpnpep3, Xylt2, Yars1, Yeats4, Ythdf2, Zbtb20, Zbtb38, Zbtb4, Zbtb43, Zc3h15, Zcchc24, Zfand2a, Zfas1, Zfhx3, Zfp189, Zfp202, Zfp266, Zfp267, Zfp292, Zfp36l1, Zfp395, Zfp422, Zfp467, Zfp503, Zfp532,
Zfp568, Zfp622, Zfp639, Zfp672, Zfp770, Zfp772, Zfp950l1, Zfp958l1, Zmat1, Zmym5, Zmym6, Zmynd8, ZNF436, Znhit3, Znhit6, Znrf3, Zswim6, Zup1, Zxdb, Zyx
